Organism: Homo sapiens
Source: Harmonizome dataset LINCS L1000 CMAP Chemical Perturbation Consensus Signatures
Set type: small molecule perturbation
Association: gene-small molecule associations by differential expression of gene following small molecule perturbation
Measurement: gene expression by L1000 assay

Increased expression (5):
- PAK1 (p21 (RAC1) activated kinase 1)
- CCNL2 (cyclin L2)
- SIRT3 (sirtuin 3)
- NKTR (natural killer cell triggering receptor)
- SRRM2 (serine/arginine repetitive matrix 2)

Decreased expression (34):
RPS6, RPL4, RPL6, RPL24, RPL17, CALHM2, RPL12, RPL18, RPS16, RHOQ, RPL11, RPL22, RACK1, RPS8, RPL38, RPL19, NOP53, RPL3, RPS19, RPL34, SASH1, RARRES1, SSPN, EML1, RPL13,
CRTAC1, LDB3, PVT1, RPS7, CASQ2, RPS25, RPS29, DES, UBA52

Gene set: BRD-K17427497
